Set: Friedreich Ataxia Markers In Human Blood GSE30933
Species: Mus musculus
Database: Enrichr library HDSigDB Mouse 2021
Study: GSE30933
Set type: gene signatures collected for Huntington's disease research
Resource: https://www.hdinhd.org/

Genes (733):
Abcc5, Abce1, Abhd11, Abhd12, Abhd17b, Acot1, Acot10, Acp5, Acsl4, Actb, Actg1, Actr3, Actr6, Ada, Adam15, Adap2, Ado, Adora2b, Adora3, Aftph, Agap3, Agpat2, Agpat5, Aldh3b1, Alg1,
Alg5, Alox5, Alpi, Amd1, Amfr, Anapc16, Anxa2, Anxa5, Aplp2, Apobr, Arhgap27, Arhgap30, Arid3a, Arid5b, Armc1, Asah1, Ascc3, Asf1b, Asgr2, Aspm, Atg14, Atg7, Atp2c1, Atp6v0a1, Atp6v0c,
Atp6v0d1, Aurkb, Avpi1, Axl, B3gnt8, B4gat1, Baz1a, Bcl2, Bcl3, Best1, Bex3, Birc2, Bmf, Bmp2k, Brms1, Bub1, Bub1b, C5ar1, Cacna2d3, Camkk2, Capza1, Card19, Cat, Ccdc91, Ccl5,
Ccm2, Ccna2, Ccnb2, Ccnd1, Ccnd2, Ccne1, Ccnf, Ccs, Cct6a, Cd14, Cd151, Cd164, Cd300a, Cd300c, Cd3g, Cd44, Cd82, Cd84, Cd9, Cdc14b, Cdc20, Cdc25a, Cdc45, Cdc7, Cdca2,
Cdca3, Cdca5, Cdca7, Cdca8, Cdh23, Cdk1, Cdk11b, Cdk5rap3, Cdk6, Cdkn3, Cdt1, Ceacam2, Celf6, Cenpa, Cenpe, Cenpf, Cenpm, Cep55, Cep68, Cfp, Chaf1b, Chd1, Chd7, Chek1, Chst13,
Chtf8, Cimap1b, Cisd1, Ckap2l, Cks2, Cldn23, Clec2f, Clec3b, Clmn, Cltc, Cmklr1, Cnot8, Cnpy3, Commd10, Comt, Coxfa4, Cpeb4, Cpq, Crabp2, Creg1, Crtap, Csf3r, Cstb, Ctla4, Ctnnal1,
Ctnnb1, Ctsd, Ctsl, Cuedc1, Cxcr4, Cyld, Cyrib, Cysltr1, Cyth4, Cytip, Dab2, Dact1, Dagla, Dcaf13, Dctn4, Dctpp1, Dcxr, Ddah2, Ddias, Dennd5b, Dennd6a, Denr, Dhcr24, Dhdh, Dhrs9,
Dlat, Dlgap5, Dmxl2, Dnajc28, Dock8, Dok2, Dok3, Dpep2, Dpp7, Drc10, Dscc1, Dtl, Dtx1, Dusp1, Dusp10, Dusp6, E2f1, Eaf1, Eaf2, Ecd, Ecm1, Eef1e1, Eepd1, Egr1, Ehmt1,
Eif1ax, Eif1b, Eif3a, Eif4g1, Eif5a2, Elovl5, Emilin2, Emp1, Entpd6, Ephb2, Ercc6l, Ergic2, Etfdh, Exo1, Exosc3, Ezh2, F5, Fam162a, Fam98a, Fanci, Farsb, Fbxo2, Fbxo9, Fcgrt, Fdft1,
Fli1, Fos, Foxm1, Fuca1, Fut8, Fxyd6, Fyn, Fyttd1, Fzd2, Gaa, Galk1, Galnt1, Galnt13, Gas2l3, Gbgt1, Gbp11, Gbp2b, Gbp5, Gbp7, Get4, Gfi1, Gins2, Git2, Gle1, Glipr1,
Gmnn, Gmpr, Gna12, Golt1b, Gpbar1, Gpc4, Gpr162, Gpx1, Grb2, Grina, Grm2, Grn, Gstm2, Gtf3c6, Gtpbp4, Gzma, H2ax, H2bc12, Hacd2, Hacd4, Hamp2, Hat1, Hdac4, Heca, Hesx1,
Hexb, Hipk2, Hivep2, Hjurp, Hmbs, Hmmr, Homer3, Hopx, Hpdl, Hps3, Hs3st1, Hs3st2, Hsd17b7, Hspa4, Hsph1, Ibtk, Id2, Id3, Idi1-ps1, Ier3, Ier3ip1, Ier5l, Ifi30, Ift25, Il10,
Il17rb, Il18r1, Il2ra, Il2rb, Immt, Impa1, Ints2, Ip6k2, Irf2bp2, Irf4, Itga5, Itgb1, Itgb1bp1, Itm2a, Itsn1, Jaml, Jchain, Jup, Kcna3, Kdm3a, Khdrbs1, Kif11, Kif14, Kif15, Kif20a,
Kif2c, Kpna2, Kpna3, Kpnb1, Lair1, Laptm4b, Lclat1, Ldha, Ldlr, Lep, Lgals1, Lgmn, Lif, Lilra5, Lmna, Lmnb1, Lmod3, Loxl3, Lpar6, Lrch4, Lrrc25, Lrrfip1, Lrsam1, Lsm1, Lsm5,
Lsp1, Ltbr, Ly86, Macroh2a1, Magt1, Mak16, Mal, Manba, Mapk13, Marchf1, Max, Mbnl1, Mcm10, Mcm2, Mcm4, Mcm8, Mcoln1, Mcoln2, Mcts1, Mdfic, Med12, Med23, Melk, Meox1, Mertk,
Metrnl, Mex3c, Mfge8, Mfsd11, Mgll, Mims2, Mindy1, Minpp1, Mitf, Mlph, Mmp19, Mob3a, Mpp1, Mrc1, Mrpl11, Ms4a4a, Msh6, Msmo1, Msr1, Msto1, Mtmr4, Mtmr6, Myb, Mycbp2, Myo7a,
Nab1, Nagk, Nampt, Nap1l1, Naprt, Ncapg, Ncf4, Ncor2, Ndfip2, Ndufab1, Ndufb9, Nek1, Neto2, Nfix, Nin, Ninj1, Nipa1, Nipbl, Nog, Nop58, Npl, Nrbp2, Nrep, Nudcd2, Nupr1,
Nusap1, Nxt2, Ociad2, Ofd1, Ogfrl1, Olig1, Opn3, Optn, Orc1, Osbpl1a, Osbpl8, Osgin1, Paics, Paqr4, Parp14, Parpbp, Patj, Pax8, Pbk, Pclaf, Pcna, Pdgfrl, Pdpk1, Pecam1, Pelp1,
Pfkfb4, Pgam1, Phactr1, Phip, Phtf2, Phykpl, Pigq, Pik3c3, Pik3r5, Pilrb2, Pim1, Pim2, Pja2, Pkd2l1, Pkmyt1, Pla2g15, Plbd2, Pld3, Plekhb2, Plin2, Plk1, Plod1, Plpp3, Plxnc1, Pmp22,
Pnkd, Pno1, Poc1b, Poglut3, Pole3, Polq, Ppdpf, Ppp1cc, Ppp1r12a, Ppp2r2b, Ppp4r3b, Prc1, Prdm8, Prg4, Prkra, Prpf6, Psat1, Psip1, Psme2, Psmg1, Ptger4, Ptges3, Ptma, Ptpn7, Ptprc,
Pttg1, Pttg1ip, Pus7, Pycard, Pycr1, Rab20, Rab33b, Rab3il1, Rad21, Rad54l, Rap1b, Rarres1, Rasal1, Rasgrp1, Rassf4, Rassf5, Rb1, Rbm34, Rbm7, Rcc1, Rcn1, Rcn3, Recql, Rela, Relb,
Renbp, Rgs12, Ripk3, Rnase1, Rnase4, Rnase6, Rnaseh2b, Rnf213, Rnpep, Rp2, Rpl14, Rpl27a, Rplp1rt, Rps23, Rps6ka2, Rragd, Rrbp1, Rrm1, Rrn3, Rsl24d1, Sacm1l, Samhd1, Sapcd2, Sbds, Scamp2,
Scarb1, Scyl2, Scyl3, Sdr39u1, Sds, Sdsl, Sec11c, Sema4a, Septin11, Septin2, Septin7, Serinc3, Setbp1, Sf3b1, Sfpq, Sft2d3, Sfxn1, Sgms1, Shb, Shfl, Siglecl2, Sirpa, Ska1, Skap2, Slain1,
Slamf1, Slc11a1, Slc11a2, Slc1a5, Slc25a19, Slc25a34, Slc25a46, Slc25a51, Slc26a11, Slc26a6, Slc27a1, Slc27a2, Slc29a3, Slc2a8, Slc33a2, Slc35f6, Slc37a2, Slc39a8, Slc3a2, Slc43a2, Slc47a1, Slc5a8, Slc67a1, Slc6a6, Slc7a1,
Slc7a8, Slfn5, Slk, Slx1b, Smad6, Smim12, Smndc1, Smpdl3a, Snap23, Snrpn, Snx16, Snx24, Sp3, Spag5, Spata20, Spc25, Spin4, Sptlc1, Ssh1, St3gal1, St8sia1, Stambpl1, Stard3nl, Stat1, Stil,
Stip1, Stk39, Stmn3, Strap, Sub1, Sult1a1, Sumo3, Suz12, Syne2, Taf15, Tagap, Tagln, Tap2, Tbc1d2, Tceal9, Tcirg1, Tcn2, Tcp1, Tdrd1, Tent5c, Tepsin, Tex30, Thbs1, Them6, Tia1,
Timp1, Tk1, Tlr1, Tlr4, Tm4sf19, Tm6sf1, Tmem138, Tmem163, Tmem175, Tmem200a, Tmem205, Tmem236, Tmem71, Tmem86a, Tmub2, Tnfrsf17, Tnfrsf21, Tob1, Tomm20, Top2a, Topbp1, Tor1b, Tpcn1, Tpd52l2, Tpr,
Tpra1, Tpst2, Tpx2, Trappc10, Trem2, Trim12a, Trim56, Trim6, Trip13, Trit1, Trmt10c, Trnt1, Troap, Trpm4, Trrap, Tsc22d3, Tspan32, Tspan4, Tspan5, Tst, Ttk, Ttyh2, Tuba4a, Tubb6, Txndc9,
Tymp, Tyms, Tyrobp, Uap1, Uba6, Ube2c, Ube2t, Ubl7, Ubqln2, Ugdh, Ugp2, Uhrf1, Uqcrh, Usf2, Usp13, Usp14, Usp49, Utp3, Vcf1, Vps16, Vps50, Vrk3, Wbp1l, Wrnip1, Wsb2,
Yes1, Yif1b, Yipf5, Yrdc, Zbtb2, Zbtb44, Zfand6, Zp3
